Organism: Homo sapiens
Source: Enrichr library RummaGEO DrugPerturbations 2025
Set type: genes differentially expressed after treatment with a drug or compound
Resource: https://rummageo.com/

Up-regulated or higher (1130):
AARS1, AASDHPPT, ABCC1, ABCC4, ABCC5, ABCF2-H2BK1, ABI2, ABRAXAS1, ACACB, ACBD6, ACOD1, ACSL5, ACSS1, ACTR3B, ACTR8, ACVR2B, ADAT1, ADCY9, ADGRA2, ADGRE3, ADSL, ADSS2, AFG1L, AGA, AGK,
AGMAT, AGPAT5, AGPS, AHCY, AHCYL1, AIMP2, AK1, AK6, AKIP1, AKR1B1, AKR7A3, ALDH18A1, ALDH1L2, ALDH5A1, ALG1, ALKBH5, ALOXE3, ALPK2, AMZ2, ANAPC1, ANAPC4, ANAPC7, ANGEL1, ANGEL2, ANK2,
ANKFN1, ANKLE1, ANKRD13B, ANKRD27, ANKRD33B, AP1AR, AP2A2, AP2B1, AP3S2, APEX1, APOL6, APP, ARFGEF2, ARFRP1, ARHGAP32, ARHGEF10, ARIH2, ARL2, ARL6IP4, ARRB2, ARSG, ARTN, ASCC1, ASIC1, ASNS,
ASPHD2, ASS1, ATAD1, ATE1, ATG3, ATIC, ATP1A3, ATP1A4, ATP5F1B, ATP5PB, ATP6V1E2, ATXN10, B3GALNT2, B3GALT6, B4GALT6, BABAM2, BASP1, BATF3, BBX, BCAT1, BCL2L13, BDH1, BEND6, BFSP1, BGN,
BICD1, BLMH, BLOC1S5, BOD1, BRI3BP, BTN3A3, BZW2, C17orf75, C18orf54, C1orf74, C1QBP, C3orf80, CABLES1, CALCOCO2, CAMKMT, CAMLG, CARS1, CARS2, CASC3, CBX2, CBX5, CCDC102A, CCDC169, CCDC25, CCDC51,
CCDC71L, CCDC90B, CCNB1IP1, CCND2, CCNY, CCPG1, CCT3, CCT4, CCT5, CCT7, CCZ1B, CD48, CD55, CDC16, CDCA7, CDKAL1, CDON, CEBPG, CEP104, CEP41, CERK, CETN3, CFAP298, CFAP97, CHAC1,
CHCHD3, CHCHD4, CHCHD6, CHID1, CHMP4B, CHMP5, CIAO1, CIPC, CISD1, CIZ1, CLNS1A, CLPX, CMPK2, CMSS1, CNDP2, CNIH1, CNOT1, CNOT10, CNOT6L, CNPY2, COA1, COG5, COLGALT2, COMMD10, COMMD3-BMI1,
COQ3, COQ5, COX15, COX7A2L, COXFA4L2, CPED1, CPOX, CPQ, CPSF2, CPSF3, CREBL2, CRTAP, CRY1, CS, CST7, CSTA, CSTF2, CSTF3, CTIF, CUL1, CYB5R4, CYFIP2, CYP4V2, CYREN, CZIB,
DBT, DCAF13, DCAF17, DCLRE1A, DCTD, DDB1, DDN, DDX27, DDX42, DDX50, DDX59, DDX60, DENR, DESI2, DHRSX, DHX32, DHX34, DHX58, DIS3L, DLX1, DMAC1, DNAJA3, DNAJC10, DNAJC16, DNM1,
DOCK2, DPH5, DPH6, DPH7, DPY19L1, DPY19L3, DPY19L4, DPYSL3, DRAM2, DRAP1, DRC8, DSCC1, DST, DTD1, DTNBP1, DUS4L, DUSP4, DYM, DZIP1, E2F5, EARS2, EBAG9, EBNA1BP2, ECPAS, EEF1A1,
EEF1AKMT3, EEF1B2, EEF1D, EEF1G, EEF2, EFL1, EIF2A, EIF2AK2, EIF2B3, EIF2B5, EIF2S3, EIF3C, EIF3D, EIF3F, EIF3H, EIF3L, EIF4A2, EIF4B, ELP2, EMC1, EML2, ENTR1, EPB41, EPB41L3, EPB41L4B,
EPDR1, EPOP, EPRS1, ERAP1, ERCC8, ERGIC1, ETAA1, EXOC2, EXOSC1, FAF1, FAH, FAM120C, FAM216A, FAM220A, FAM234B, FAM50A, FAM50B, FAM53B, FANCF, FARS2, FARSB, FBL, FBN2, FBXL13, FBXL17,
FBXL4, FBXW2, FBXW4, FBXW8, FCF1, FERMT1, FIBP, FIS1, FKBP4, FKTN, FLNB, FOXN3, FRA10AC1, FXYD5, FYCO1, FYN, FZD4, GALNT15, GARRE1, GARS1, GART, GAS1, GATA3, GCAT, GCC1,
GCFC2, GCLM, GCN1, GCSH, GDAP1, GDAP1L1, GEMIN2, GEMIN5, GFM1, GGPS1, GHITM, GLB1L2, GLCE, GLG1, GLI1, GLOD4, GMDS, GOLT1A, GOT2, GPD1L, GPN1, GPN3, GPR65, GPT2, GRB10,
GRID1, GRSF1, GSDME, GTF2H1, GTF2H3, GTF3A, GTF3C3, GTPBP10, GTPBP3, GYG1, GZF1, HAPLN4, HARS1, HAUS7, HAX1, HDDC2, HDHD2, HEATR1, HEATR6, HENMT1, HERC5, HERC6, HEXIM2, HIKESHI, HINFP,
HINT2, HLCS, HMBS, HMGN4, HNRNPA1, HOMER1, HOOK2, HOXA13, HPS5, HRK, HSDL1, HSF2BP, HSP90AB1, HUWE1, IARS1, IBTK, ICE2, IDE, IDH3A, IFI44, IFIT1, IFRD1, IFT38, IFT57, IGF2BP2,
IKZF2, IL12RB1, IL17RB, IMMP2L, IMPACT, IMPDH2, INPP4B, INTS10, INTS13, INTS2, INTS7, IPO11, IPO4, IPO5, IPO7, IPO9, IRAK1BP1, ISCU, ITFG1, ITGA4, IVNS1ABP, JADE3, JAG1, JDP2, JMY,
KANSL3, KARS1, KAT14, KAT2A, KATNAL2, KATNB1, KBTBD11, KBTBD7, KCNG1, KCNQ5, KCTD15, KDM4A, KDM7A, KIAA0753, KICS2, KIF1C, KIZ, KLHL12, KLHL42, KPNA1, KRT17, LAMA4, LAP3, LARS1, LAS1L,
LDHB, LDLR, LDLRAD3, LIAS, LIMA1, LIMD1, LNPK, LOC102724560, LONP1, LPCAT1, LPGAT1, LPIN2, LPO, LRIG3, LRPPRC, LRRC8D, LRRCC1, LRSAM1, LSM11, LSM2, LTAP1, LY75-CD302, LYRM2, LYRM4, LZTS1,
MACIR, MAN1C1, MAN2A1, MAP3K10, MAP4, MAP4K5, MAP7D3, MAPDA, MAPKAP1, MAPRE2, MARS1, MARVELD1, MATK, MBLAC2, MBNL3, MBOAT1, MBTPS2, MCCC1, MCCC2, MCFD2, MCM3, MCM3AP, MCM6, MCTP2, MCUR1,
MEAF6, MEIS1, MFHAS1, MGAT4A, MIA3, MICAL1, MIOS, MIPEP, MIX23, MKKS, MLH1, MLH3, MORN4, MRFAP1, MRM1, MRM2, MRPL15, MRPL3, MRPL35, MRPL37, MRPL45, MRPL47, MRPL58, MRPS10, MRPS16,
MRPS23, MRPS27, MRPS30, MRPS33, MRPS7, MRPS9, MRRF, MSH2, MSH3, MTA1, MTAP, MTCH2, MTERF3, MTHFD1, MTHFD1L, MTHFD2, MTIF2, MTMR4, MTOR, MTR, MTREX, MTRR, MTX2, MUTYH, MXI1,
MYNN, NAA10, NAA25, NAA35, NAAA, NABP2, NACA, NADK2, NAMPT, NAP1L1, NAP1L5, NARS1, NARS2, NAT10, NCOA7, NDUFAF2, NDUFAF4, NDUFB5, NDUFB8, NDUFS1, NDUFS6, NEK1, NEK9, NEMP2, NFE2L3,
NFKBIL1, NFU1, NFXL1, NGLY1, NGRN, NHEJ1, NHP2, NHSL1, NIM1K, NIPSNAP1, NIPSNAP3B, NKAPD1, NKD2, NLE1, NLN, NLRP12, NME1, NME2, NMT1, NMT2, NNT, NOA1, NOC3L, NOL7, NOL8,
NOLC1, NOMO2, NONO, NOP14, NOP53, NPM1, NPM3, NPRL3, NQO1, NR1D2, NR3C1, NRTN, NSA2, NSD1, NSMAF, NSMF, NT5DC1, NT5M, NUBPL, NUDC, NUDCD1, NUDT5, NUP155, NUP160, NUP188,
NUP205, NUP43, OARD1, OASL, OGFOD1, OGFRL1, OLA1, ONECUT2, ORC3, ORC5, ORM1, OSBPL1A, OXCT1, OXNAD1, P2RX5, P4HTM, PABPC1, PABPC4, PAEP, PAG1, PAK1IP1, PAQR3, PARK7, PARP1, PARP12,
PARP16, PARP3, PARP8, PARS2, PBRM1, PCBP2, PCCB, PCDHA6, PCDHB11, PCDHB16, PCGF5, PCK2, PDCD11, PDCD2, PDHA1, PDHX, PDS5A, PDSS2, PEBP1, PEX11B, PEX5, PFAS, PFKM, PHACTR3, PHB1,
PHB2, PHF20L1, PHGDH, PHKA1, PHKB, PIGK, PIP4K2B, PITPNC1, PITRM1, PKP4, PLCG2, PLGRKT, PLPBP, PLRG1, PMEPA1, PNKD, PODXL, POGK, POGLUT1, POGLUT3, POLR1A, POLR1B, POLR1D, POLR1E, POLR2M,
POLR3B, POLR3C, POLR3D, POLR3E, POMGNT1, POT1, PPA1, PPARA, PPID, PPIE, PPM1E, PPM1G, PPM1L, PPM1M, PPP1CC, PPP1R14C, PPP1R15A, PPT2, PQBP1, PRDX5, PRIM1, PRKAR1B, PRKCQ, PRKDC, PRKRA,
PRMT3, PRMT5, PRNP, PRPF8, PSAT1, PSMA1, PSMC5, PSMD13, PSMD14, PSME1, PSME2, PSME3IP1, PSMG1, PSPH, PTCD2, PTDSS1, PTER, PTGFRN, PTPN11, PTPN13, PTPN14, PUS1, PUS7L, PXK, PYCR1,
PYGB, PYGL, QNG1, QRSL1, QTMAN, R3HDM1, RAB10, RAB3GAP1, RAB3GAP2, RAB4A, RAB6A, RABEPK, RABL3, RAD17, RAD50, RAD51, RAD51C, RAP1GDS1, RBBP8, RBCK1, RBFOX2, RBM19, RBM3, RCAN2, RCBTB1,
RCC1, RCN1, REXO2, RFC4, RFK, RFT1, RFXAP, RGS10, RHOT1, RIDA, RIMOC1, RINT1, RIOX2, RMND1, RNLS, RPAP3, RPF2, RPIA, RPL10A, RPL11, RPL12, RPL13A, RPL14, RPL15, RPL17-C18orf32,
RPL19, RPL21, RPL22, RPL22L1, RPL23, RPL23A, RPL26, RPL27A, RPL29, RPL30, RPL31, RPL32, RPL36, RPL37, RPL4, RPL5, RPL6, RPL7, RPL7A, RPL8, RPL9, RPLP0, RPLP1, RPLP2, RPS12,
RPS13, RPS14, RPS15A, RPS17, RPS18, RPS19, RPS2, RPS20, RPS23, RPS24, RPS25, RPS27, RPS27A, RPS3, RPS3A, RPS4X, RPS4Y1, RPS6, RPS6KA2, RPS7, RPS8, RPSA, RRP12, RRP8, RSL24D1,
RSU1, RTL6, RTRAF, RUBCN, RUVBL1, RWDD2B, RWDD4, RXYLT1, S100P, SAFB, SARS1, SBF2, SCCPDH, SCLY, SDHB, SDSL, SEC14L3, SEMA3G, SEMA4A, SENP3, SEPHS1, SEPSECS, SEPTIN11, SEPTIN6, SERINC5,
SERPINB6, SERPINF1, SERPINH1, SETD7, SETDB1, SETDB2, SF3A3, SFMBT2, SFXN4, SGF29, SH2D4A, SH3KBP1, SH3PXD2B, SH3YL1, SHANK1, SHMT2, SIPA1L2, SIRT5, SKIC3, SKIDA1, SLC16A7, SLC19A1, SLC1A4, SLC1A5, SLC25A15,
SLC25A21, SLC25A37, SLC25A43, SLC25A5, SLC25A6, SLC27A2, SLC30A5, SLC31A1, SLC38A1, SLC39A11, SLC39A14, SLC39A6, SLC39A9, SLC3A2, SLC43A1, SLC5A6, SLC6A9, SLC7A11, SLC7A2, SLC7A5, SLC9B2, SMARCC1, SMYD4, SNRNP200, SOCS4,
SORD, SPATS2L, SPCS1, SPG21, SPMIP4, SPOP, SPRY1, SPTB, SPTLC2, SRP72, SRPK2, SRPRB, SRSF10, SSBP1, SSBP2, ST13, ST6GALNAC3, STAC, STAMBPL1, STAT1, STC2, STEEP1, STK39, STOML2, STOX2,
STRBP, STRIP1, STX16, STX17, SUCLA2, SUCLG1, SUGCT, SUPT3H, SUPT7L, SUPV3L1, SYNE3, TAC4, TACO1, TAF12, TAMM41, TANGO6, TATDN1, TATDN3, TBC1D5, TBCEL, TCEA1, TCEA3, TCF12, TCF7L2, TCOF1,
TCP11L1, TERF2, TFAP4, TFB1M, TFR2, THAP10, THAP6, THG1L, THOC5, THOC7, THYN1, TIMM44, TIMM9, TIMMDC1, TLN2, TM2D3, TMCO4, TMEM117, TMEM120B, TMEM126B, TMEM140, TMEM14B, TMEM14C, TMEM185B, TMEM268,
TMEM43, TMEM68, TMTC4, TMX2, TNFRSF21, TNKS, TNS1, TOMM34, TOMM40L, TOP1MT, TOP3A, TOR3A, TOX2, TPT1, TRAP1, TRIM44, TRIM65, TRIM9, TRIQK, TRMT13, TRMT5, TRMT61B, TRPC4AP, TRPM7, TRUB1,
TSC22D1, TSEN15, TSEN2, TSEN54, TSTD2, TTC39B, TTLL1, TTLL11, TUBE1, TUFM, TULP4, TUT1, TXN2, TYSND1, TYW1, UBE2D4, UBFD1, UBQLN4, UBTF, UBXN1, UBXN2B, UGGT1, ULBP1, UNG, UQCC1,
UQCRC2, UQCRH, URB1, USP13, USP40, USP5, UTP14A, UTP18, UTP20, UTP25, VARS1, VEGFA, VLDLR, VMA22, VPS33A, VPS35L, VPS36, VSIG2, VWA8, WDHD1, WDR12, WDR19, WDR31, WDR35, WDR46,
WDR74, WRNIP1, WWC1, XPO5, XPO7, XPOT, XPR1, XXYLT1, YARS1, YBX1, YBX3, ZBED3, ZBTB10, ZBTB12, ZBTB21, ZC3H14, ZCCHC4, ZCCHC8, ZDBF2, ZFAND1, ZFP62, ZFP64, ZFTA, ZIC2, ZKSCAN2,
ZMYND11, ZNF181, ZNF23, ZNF250, ZNF277, ZNF280D, ZNF311, ZNF33A, ZNF33B, ZNF354A, ZNF41, ZNF429, ZNF436, ZNF485, ZNF510, ZNF516, ZNF521, ZNF558, ZNF621, ZNF623, ZNF664, ZNF689, ZNF74, ZNF740, ZNF768,
ZNF770, ZNF821, ZP3, ZRANB3, ZSCAN20

Down-regulated or lower (719):
GSK3B, DEPDC1B, SHCBP1, FCHO2, GNE, CAP1, SLC44A1, IQGAP1, PIWIL4, PLAUR, NCOA3, PIK3R5, TMEM143, GPRC5C, PDIA3, ACSL1, KPNA2, CREB3L2, CCND3, SYPL1, CSRP3, SYN1, OCSTAMP, SYNPO2, TSPOAP1,
ZSWIM6, RASSF1, RIMS1, MED29, URAD, NDUFV2, VCPKMT, IDI1, ATF7IP, STX5, GGH, LRG1, HSD17B7, VCP, NSDHL, DHRS9, TCIRG1, WDR49, S1PR3, CLINT1, HSD17B11, MAP3K13, OGA, IRF1, RGS1,
AQP3, PGK1, SLC38A1, GPR84, CALM3, WDR26, CFAP119, LRRC8C, NDRG1, TOR1A, ATL3, REXO1, LMBR1, IQSEC1, LPAR1, BEST1, OAZ2, TTK, CALR, FNIP1, C1RL, OXCT2, ITGAM, CTNNA1, STON1,
CSF3R, CXorf38, SOCS6, ZHX2, CCM2, RACGAP1, KCNK6, LGALS1, C3orf38, NXF1, BNIP3, TIPE3, PTTG1, ECM1, VAMP3, CHTOP, ADH6, KIF11, AK4, CNTROB, RELT, CLCNKA, CD53, LENG8, S100A10,
TBC1D22B, UBC, ZWINT, GNAQ, EIF4E2, CCDC88C, NDE1, BIRC7, CDKN2D, SDCBP, RUNX1, SCD, GGA2, FKBP5, PKDCC, RRM2, SNX11, SPON2, PHTF2, RELB, SLCO4C1, MMAB, BMAL1, SPDL1, RASSF2,
ABCA1, NCK2, F3, ANKRD28, RAB26, EMP1, MYO1E, GLUL, VMP1, ACSL4, KLK1, RREB1, EMC3, DAZAP2, AURKA, TEX2, ZNF207, CDKN3, NCOR2, ESAM, HSD11B1, RNF19B, AURKB, PHF13, CDPF1,
CCL3, TOX, LIN54, SMIM24, PDIA6, B3GNT2, FBXO34, APOBEC3B, WDR91, SNIP1, IL1RAP, GMEB1, CD164, SMTN, CHSY1, TCF20, CD9, BIRC5, RHOC, HSPA5, PSEN1, MYO15B, LDHA, ERG28, YES1,
PPP1R13B, ADGRB1, KIAA1191, NFATC1, BPI, N4BP2L1, MYO1F, CXCR3, SRP54, SLC15A3, CA13, SNX22, SQLE, GABRR2, MICAL3, PPARD, TWF1, WDR37, METRNL, SRGN, TPM4, KNSTRN, ZNF660, HMGB2, ACLY,
C8orf58, CDCA2, GMFG, TPMT, ERC2, NDFIP1, SPTY2D1, ZNF320, SLFN11, PNPLA3, ZNFX1, LFNG, FAM47E-STBD1, TROAP, SLC16A3, SOAT2, CDC25B, ZNF43, TFDP2, SMURF1, CCNF, DERL3, ATP6V1C1, TMCO1, SNX10,
SPC25, ELL2, MGST3, EFCAB14, AVPR2, HSP90B1, CALCOCO1, MCL1, KREMEN1, CCL2, TIMP2, SACK1E, H2AX, GBP2, HMGCR, CD300LB, STMN1, RASGRP4, CASTOR2, MAGT1, CD1D, GTF2B, CCL24, DENND1B, AAMDC,
NCAPH, KIFBP, QRICH1, VWA7, SH3D19, GPSM2, DDX3Y, APOC1, STRIP2, LPAR2, TNNT1, LITAF, MYT1, PILRB, HDGFL2, ATP8B3, ZNF430, VDAC3, LMNB1, YPEL5, TMEM45A, TP53INP2, PTRH2, FZR1, CYTH2,
NUDT19, GNPDA1, TACC3, JPH2, ANKRD13D, MUC19, JUND, TRMU, LTBP3, BAHCC1, INHBA, SEMA6B, MKI67, TMEM97, MAGIX, SLC35F1, VASP, THBD, NUF2, ALG2, DEPDC1, SH2D3A, SHPK, PPIB, MILR1,
SCG2, CACNB4, KLF12, PECAM1, CORO2A, PAQR6, LPCAT3, CYTH3, CKB, ZBTB16, DBNL, RDH11, HIF1A, EGR3, KMT5B, FNDC3B, SQSTM1, MALT1, SURF4, CCL1, SLC36A1, MTSS1, OPTN, ALAS1, ECHDC2,
KIFC1, FAM107B, GLO1, C12orf75, TMEM135, ARL6IP1, GABARAPL1, ATP2B1, XIRP1, CLPB, NUFIP2, DUSP8, ZNF165, NUP62, LRRC8B, BHLHE40, ZFYVE21, PRRG4, HMGCS1, BCL2A1, SLC6A6, SPC24, RBM15, TWSG1, ARPC1A,
SCIMP, RC3H1, SLC25A1, SLC39A10, NREP, ACSS2, NBEAL2, BUB1B, KIF20A, SERPINB1, TPST2, ROS1, PTX3, LYSMD3, RRAGD, NFKBID, CCNA2, SYK, STING1, CLTC, NRBP1, VGLL4, IL11RA, ANLN, MYLIP,
AAK1, KIF14, BCL10, SIGLEC6, COL9A2, GBE1, LONRF1, AKR7L, TMEM41B, PGM1, SLPI, SSH2, SOCS1, CYTH4, TMUB2, IL1RN, NRG4, CDC25C, MXD3, UPP1, ZBTB7A, PHF23, HEXIM1, WNT7B, SPDYE12,
ARHGAP11B, RNF11, AFF4, RAB1A, TP53I11, DAND5, MAPK1IP1L, SLCO3A1, EPB41L1, CTNNB1, PRR33, LTF, MZB1, PDE1B, DEPP1, CD46, PCED1B, CCR1, ELF4, FDFT1, RBIS, ZDHHC3, TTC32, DCUN1D3, PLK1,
ADGRE5, CLCN6, BNIP3L, STRA8, PPP1R18, ITGAX, EGR2, SOCS3, THBS3, RBM47, INCENP, CDCA8, MRPL33, STAC3, HVCN1, TBC1D12, EFNB2, SEPHS2, VWF, PCSK4, DZIP3, CCL3L1, FUS, LONP1, GTSE1,
TVP23B, ROPN1L, CCL20, PLCL2, LBR, KLHL17, IL4I1, GPC1, PRICKLE1, H1-2, CCDC144A, SUN2, SIRPB1, FAM124A, PLIN3, IRGQ, CHORDC1, GNG2, CDK1, CRELD2, TMEM217, GSE1, ZNF101, ARID1A, NFE2,
MUSK, RBBP6, CD80, ATOSB, IGLL1, ALDH6A1, MIDN, CD300A, TJP3, CD82, NRG3, PHLDA1, GAS2L3, RNASE2, ARRDC4, TMSB4X, MKNK1, GBP5, NCF1, PEX13, P2RX1, GINS4, CD180, NIBAN2, NLRP1,
MAPK6, IL2RA, SLC9A4, RASSF4, TREML1, BMF, PDK3, CCSER2, MVK, SLC25A24, RRBP1, CCL4L2, N4BP3, PRC1, ICAM1, MAP1LC3B, UBE2C, DIRAS1, TPX2, RAB8A, CYTH1, BAZ2A, RAB43, L1CAM, DYSF,
UQCRFS1, UBE2B, CDC42SE1, MSMO1, RAB2B, TIPE1, GYS1, SLAMF1, CHI3L1, DRAM1, RSRP1, JUN, ATP6V1C2, SLC25A44, LYG1, ADIPOR2, ARLN, PGAM4, RGCC, FADS2, FDPS, NCAPG, ACSL3, RAB11FIP1, CPNE2,
PTPN12, TBC1D30, ZC3H12A, TMED5, TPM3, PRR11, PPP1R9B, EVL, HSH2D, CAVIN1, LUZP1, HIPK1, CD276, LEMD3, INSIG1, PDIA4, DNAJB9, PRTN3, RGS9BP, BMP8B, ST6GALNAC6, SCART1, RCOR1, SREBF1, SERINC1,
TMEM138, CSF1, C6orf120, PLPP3, CDCA3, DCAF6, FZD5, JARID2, FASN, ANXA2R, ERBIN, ARHGAP33, BTG2, TANK, DBI, ALDOC, PTBP3, ARMCX3, PCYT2, NPC2, TMSB10, ACO1, TUBA4A, C2orf69, MLLT11,
RBMS1, CDC20, ZNF789, DLGAP5, GFI1, IER3, SYNGAP1, TUBA1A, CPEB4, DHCR7, RRAS, TOR1AIP2, MYADM, SPIN4, TUBB4B, LPIN1, LDLR, TFRC, FBP1, CCNB1, ARHGEF18, DES, RAB2A, RNF138, TRIM16,
EDIL3, ADD1, ECT2, CISH, PGM3, UBAP1, OPRK1, ZNF143, DENND3, KIF18A, GGT5, FKBP11, ARHGAP45, TXNDC16, SLC6A8, DZANK1, EP300, SUCNR1, KIF23, EMP3, KANK2, SPTSSA, C5orf15, CYP51A1, KATNAL1,
STK17B, PTMS, IPCEF1, LOXHD1, TMEM158, SLC2A3, ZNF276, RNF38, GBP4, PPARG, TREM1, ARPC5, KBTBD8, NT5DC3, SPRTN, KMT2E, ZNF274, MPC2, ITGA5, ADD3, PCDHA1, CEP55, ENPP2, STARD4, HIPK3,
MCEMP1, CASP7, UGCG, ALS2, SC5D, ASPM, TBC1D3L, SLC26A6, HOMER3, AIG1, GATA2, MVD, SREBF2, PIP4K2C, PLXNA3, GIPR, ZNF587, NUSAP1, LMO7, ADAMTS1, LSP1, FLT1, FGR, SPAG5, KIF2C,
FBXO3, MPO, AP1S3, AFF1, IL3RA, BCL3, CTSB, SLC25A40, FAM32A, BCL2L12, CCNA1, TNFAIP2, NEDD9, NTAN1, DLGAP4, VCL, DHCR24, STS, ATP2B4

Gene list: GSE125403 7 V 0 VENETOCLAX HUMAN
Study: GSE125403
